CPC008 A549 6H-BRD-K42629487-10.0
Homo sapiens, Enrichr library LINCS L1000 Chem Pert

Set type: genes differentially expressed after treatment with a drug or compound
Resource: https://clue.io/

Up-regulated or higher (77):
ACD ADCY9 AGER APOOL ARID1A ATP1B1 ATP2A3 C5 CCND2 CDC45 CEP104 CLN8 COCH COX7A2 CXCL2 CYP51A1 CYSLTR2 DDX31 DLGAP2 DMWD DNMT3A EDEM1 GABPB1 HAVCR1 HUNK
HUS1 ICAM1 ID4 IL22RA1 INF2 INPP5B ITGA4 ITGB5 ITPR1 KAT8 KDM3A KRT4 LAMC3 LOX LRPAP1 MAP2K2 MEIS3P1 MTMR7 NBR1 NCAPD2 NCR3 NOTCH1 NPRL3 NR0B1 NR0B2
PATJ PAX8 PCMT1 PDIA5 PIGF PIN1P1 PPFIBP2 PPIA PPP1R14B PRDM16 PRNP PTMA RAI14 SRCAP ST8SIA3 SULT1E1 TALDO1 TANC2 TNFRSF11B TOX UCP3 YIF1B ZNF821 ZP2 ZRSR2
ZSCAN18 ZSCAN2

Down-regulated or lower (74):
- YJU2B (YJU2 splicing factor homolog B)
- CYLD (CYLD lysine 63 deubiquitinase)
- CDK1 (cyclin dependent kinase 1)
- ERG (ETS transcription factor ERG)
- ARTN (artemin)
- ALOX5AP (arachidonate 5-lipoxygenase activating protein)
- ABCC3 (ATP binding cassette subfamily C member 3)
- B3GALT1 (beta-1,3-galactosyltransferase 1)
- IGFBP2 (insulin like growth factor binding protein 2)
- HBB (hemoglobin subunit beta)
- DNASE1L1 (deoxyribonuclease 1 like 1)
- CDC14B (cell division cycle 14B)
- PAPPA2 (pappalysin 2)
- CCHCR1 (coiled-coil alpha-helical rod protein 1)
- ATXN7L1 (ataxin 7 like 1)
- PIN1 (peptidylprolyl cis/trans isomerase, NIMA-interacting 1)
- ABHD2 (abhydrolase domain containing 2, acylglycerol lipase)
- RNPS1 (RNA binding protein with serine rich domain 1)
- ATF7IP (activating transcription factor 7 interacting protein)
- RAP1GAP (RAP1 GTPase activating protein)
- GABRA4 (gamma-aminobutyric acid type A receptor subunit alpha4)
- CHERP (calcium homeostasis endoplasmic reticulum protein)
- CCDC81 (coiled-coil domain containing 81)
- CCDC93 (CCC complex scaffolding subunit CCDC93)
- DVL2 (dishevelled segment polarity protein 2)
- LOC644450
- CLDN18 (claudin 18)
- GTF2E2 (general transcription factor IIE subunit 2)
- BLNK (B cell linker)
- PTPRF (protein tyrosine phosphatase receptor type F)
- CIB2 (calcium and integrin binding family member 2)
- PSMG1 (proteasome assembly chaperone 1)
- GABRR2 (gamma-aminobutyric acid type A receptor subunit rho2)
- CEP135 (centrosomal protein 135)
- LST1 (leukocyte specific transcript 1)
- AMZ2 (archaelysin family metallopeptidase 2)
- NMT1 (N-myristoyltransferase 1)
- CYP3A43 (cytochrome P450 family 3 subfamily A member 43)
- ELK4 (ETS transcription factor ELK4)
- DUSP1 (dual specificity phosphatase 1)
- EID1 (EP300 interacting inhibitor of differentiation 1)
- BLOC1S1 (biogenesis of lysosomal organelles complex 1 subunit 1)
- APOC4 (apolipoprotein C4)
- GATA3 (GATA binding protein 3)
- ACBD3 (acyl-CoA binding domain containing 3)
- PDIA6 (protein disulfide isomerase family A member 6)
- SYNE2 (spectrin repeat containing nuclear envelope protein 2)
- DEPDC5 (DEP domain containing 5, GATOR1 subcomplex subunit)
- CREB3L1 (cAMP responsive element binding protein 3 like 1)
- CDC40 (cell division cycle 40)
- SPEN (spen family transcriptional repressor)
- NOP14-AS1 (NOP14 antisense RNA 1)
- BMP3 (bone morphogenetic protein 3)
- AFM (afamin)
- CD8A (CD8 subunit alpha)
- BGN (biglycan)
- AP3S2 (adaptor related protein complex 3 subunit sigma 2)
- HADHA (hydroxyacyl-CoA dehydrogenase trifunctional multienzyme complex subunit alpha)
- CD86 (CD86 molecule)
- HADHB (hydroxyacyl-CoA dehydrogenase trifunctional multienzyme complex subunit beta)
- BBS4 (Bardet-Biedl syndrome 4)
- NRF1 (nuclear respiratory factor 1)
- C6orf62 (chromosome 6 open reading frame 62)
- IGFBP1 (insulin like growth factor binding protein 1)
- ARHGAP33 (Rho GTPase activating protein 33)
- AQP1 (aquaporin 1 (Colton blood group))
- AHNAK (AHNAK nucleoprotein)
- SZRD1 (SUZ RNA binding domain containing 1)
- C14orf93 (chromosome 14 open reading frame 93)
- CHD3 (chromodomain helicase DNA binding protein 3)
- CALM1 (calmodulin 1)
- DNAI2 (dynein axonemal intermediate chain 2)
- DSP (desmoplakin)
- ARAP2 (ArfGAP with RhoGAP domain, ankyrin repeat and PH domain 2)
